# BE-61-OB65_0.01uM

Organism: Homo sapiens
Source: Harmonizome dataset NIBR DRUG-seq U2OS MoA Box Gene Expression Profiles
Set type: drug perturbation
Association: gene-drug perturbation associations by differential expression of gene following drug perturbation
Measurement: gene expression by RNA-seq

Dose=0.01uM, 2-(Pyridin-4-Ylmethylamino)-~{n}-[3-(Trifluoromethyl)phenyl]benzamide, Angiogenesis Inhibitors;VEGFR-2 (FLK-1/KDR) Inhibitors;VEGFR-3 (FLT4) Inhibitors;Inhibitors of Signal Transduction Pathways targeting FLT4, KDR (Novartis, 6398883)

Increased expression (28):
- TMSB10 (thymosin beta 10)
- GAPDH (glyceraldehyde-3-phosphate dehydrogenase)
- PPIH (peptidylprolyl isomerase H)
- OAZ1 (ornithine decarboxylase antizyme 1)
- DNAH17 (dynein axonemal heavy chain 17)
- HHATL (hedgehog acyltransferase like)
- UBC (ubiquitin C)
- VPS4A (vacuolar protein sorting 4 homolog A)
- RPS2 (ribosomal protein S2)
- FKBP1A (FKBP prolyl isomerase 1A)
- CDC20 (cell division cycle 20)
- TRAP1 (TNF receptor associated protein 1)
- RPS16 (ribosomal protein S16)
- IGFBP1 (insulin like growth factor binding protein 1)
- MYL2 (myosin light chain 2)
- UNC5C (unc-5 netrin receptor C)
- RRP9 (ribosomal RNA processing 9, U3 small nucleolar RNA binding protein)
- DDB2 (damage specific DNA binding protein 2)
- RPL18A (ribosomal protein L18a)
- ZNF90 (zinc finger protein 90)
- SH2D4B (SH2 domain containing 4B)
- KLK10 (kallikrein related peptidase 10)
- INSC (INSC spindle orientation adaptor protein)
- GSTP1 (glutathione S-transferase pi 1)
- CALR (calreticulin)
- NEURL3 (neuralized E3 ubiquitin protein ligase 3)
- IL23A (interleukin 23 subunit alpha)
- SAP30BP (SAP30 binding protein)

Decreased expression (12):
- JPT1 (Jupiter microtubule associated homolog 1)
- ARPC5 (actin related protein 2/3 complex subunit 5)
- ELAVL1 (ELAV like RNA binding protein 1)
- SVIP (small VCP interacting protein)
- HDAC1 (histone deacetylase 1)
- ALPK2 (alpha kinase 2)
- ENAH (ENAH actin regulator)
- UBE2Z (ubiquitin conjugating enzyme E2 Z)
- BNIP3L (BCL2 interacting protein 3 like)
- OXSR1 (oxidative stress responsive kinase 1)
- PSMA3 (proteasome 20S subunit alpha 3)
- TMEM106C (transmembrane protein 106C)

Link: https://pubchem.ncbi.nlm.nih.gov/compound/6398883
